Organism: Homo sapiens
Source: Harmonizome dataset CM4AI KOLF21J CRISPRi Gene Perturbation Atlas
Set type: gene perturbation
Association: gene-gene perturbation associations by differential expression of gene A following perturbation of gene B
Measurement: gene expression by RNA-seq

Increased expression (265):
TRPV2, NR4A2, DMRT1, HIC1, LOC105378220, ZMYND10, CCR8, DES, SSPN, C20orf144, IL19, CELF6, DRD2, BRDT, ZNF703, MOG, FBXO15, KRTAP13-4, PDF, FER1L6, SMPX, DRP2, PADI6, ASCL2, MS4A18,
FAM228A, ANKRD30A, F5, PARVG, RASSF6, GNAT3, OR10AG1, RFPL2, MYCT1, GPR26, C19orf67, PRG4, ZNF705D, KYNU, KRTAP5-2, FAM161B, FAM9B, RNASE6, MIOX, TTR, ASGR2, ASB5, BMP5, SNAI2, RSPH4A,
ATOH8, GNRHR, LONRF2, DOK2, FGF7, NFAM1, OVOL3, RAB44, IZUMO4, FPR1, USH1G, TAS2R5, OVGP1, TLR7, GJA9, CCR3, EXOC3L1, MTNR1B, PRB2, IL6, S1PR4, TMCO2, UROC1, CBLN3, TBX4,
DAO, EDAR, PCDHB11, UPK3A, SLC5A8, OSGIN1, AZGP1, AWAT1, GJB5, UCP1, RHOXF2, PAX3, ZAR1L, NPSR1, PGBDF, OPN5, ZEB2, NPAP1, MS4A4E, GIP, SACK1A, SCN2B, SLC46A2, HEATR9, CCR9,
SPINK6, XCL1, DQX1, MAB21L3, FLACC1, LMOD2, CYP26B1, GRIN3B, GATA6, TTC16, CYP24A1, NPBWR1, SPATA4, AKNAD1, ADGRA1, AQP4, CXCR4, CXCR2, ADAM7, CCN6, CATSPERH, PKDREJ, CCDC190, CHRNA6, NTRK1,
FAIM2, DDI1, ADAM12, ETV3L, SMPD1, GOLGA8N, GOLGA8T, UPK1A, LOC124906892, CIMIP4, LDLRAD2, VSTM1, TMEM225B, AMN, TPPP2, SIGLEC15, DAPL1, SOSTDC1, DCT, KCNV1, CLDN34, ABCA10, STMN4, MMEL1, GNA15,
GREM1, TGM1, STATH, RPA4, FOXP2, GP1BB, CD300LF, TMPRSS15, C17orf100, SMIM22, SPP2, SLITRK6, SRGN, GCSAML, LCT, ZC3H11B, ASCL1, EDN2, C18orf63, SUPT20HL1, TSNAXIP1, GAGE10, OXER1, ABCC3, PNMA8C,
TRIM24, UBP1, ZNF878, PIK3C2B, OAS3, C1QL1, PTMA, CACNB2, CD2AP, ENTPD2, GSTK1, NOP2, JSRP1, RARG, ATP5PB, LASP1, PPP1R12A, TBCE, EHD3, ISCU, MMAB, NOAZFP, TDRKH, SLCO6A1, NDC1,
SNX3, ZBTB49, PTGER4, ST8SIA1, PCDHGA5, HSP90AB1, AFAP1L2, AIMP1, CAV2, FRMD3, NTS, RABAC1, POLR3A, HADH, SEZ6L, HLA-DPB1, AFG2A, PER3, RBM46, RGPD1, GLRB, LOC122539214, SLC15A5, CHRNB2, GPM6A,
KCNMB1, SHD, DECR1, DCDC2C, GTPBP8, L3MBTL2, HNRNPL, HTR2C, IL34, COPS3, COL4A1, GIGYF1, ZRSR2, CCT8, FBP1, SMARCA1, ATXN7L3B, GAL, ANKRD27, PIF1, KLHL12, SLC66A1, MAGEE1, ASCC3, RNF41,
CYP27C1, INMT, MPC2, RANBP10, MITF, GRID2, MLLT1, PPP5C, ETFRF1, TMCC1, ATP1A1, MAFK, TMEM108, SETD7, TXNRD3

Decreased expression (122):
- ART3 (ADP-ribosyltransferase 3 (inactive))
- FGF22 (fibroblast growth factor 22)
- CRHR1 (corticotropin releasing hormone receptor 1)
- TNN (tenascin N)
- RNF2 (ring finger protein 2)
- ESR1 (estrogen receptor 1)
- PCDHA7 (protocadherin alpha 7)
- LAIR1 (leukocyte associated immunoglobulin like receptor 1)
- MBOAT4 (membrane bound ghrelin O-acyltransferase MBOAT4)
- SLC24A4 (solute carrier family 24 member 4)
- NXPH3 (neurexophilin 3)
- LANCL3 (LanC like family member 3)
- STOML1 (stomatin like 1)
- LYST (lysosomal trafficking regulator)
- GFAP (glial fibrillary acidic protein)
- DSG3 (desmoglein 3)
- OR2AG2 (olfactory receptor family 2 subfamily AG member 2)
- ITGB1BP2 (integrin subunit beta 1 binding protein 2)
- NMUR1 (neuromedin U receptor 1)
- SLC22A6 (solute carrier family 22 member 6)
- GAD2 (glutamate decarboxylase 2)
- BTBD19 (BTB domain containing 19)
- RAPSN (receptor associated protein of the synapse)
- FAS (Fas cell surface death receptor)
- DRD3 (dopamine receptor D3)
- APOBEC3G (apolipoprotein B mRNA editing enzyme catalytic subunit 3G)
- ASIC4 (acid sensing ion channel subunit family member 4)
- CISH (cytokine inducible SH2 containing protein)
- ANKS4B (ankyrin repeat and sterile alpha motif domain containing 4B)
- ABI3 (ABI family member 3)
- GARIN1A (golgi associated RAB2 interactor 1A)
- LAMA4 (laminin subunit alpha 4)
- CD70 (CD70 molecule)
- TTC24 (tetratricopeptide repeat domain 24)
- CD248 (CD248 molecule)
- PABPC1L2A (poly(A) binding protein cytoplasmic 1 like 2A)
- ADRA2B (adrenoceptor alpha 2B)
- TOMM70 (translocase of outer mitochondrial membrane 70)
- GDPD2 (glycerophosphodiester phosphodiesterase domain containing 2)
- FBRS (fibrosin)
- IFT122 (intraflagellar transport 122)
- TOMM34 (translocase of outer mitochondrial membrane 34)
- ARHGEF1 (Rho guanine nucleotide exchange factor 1)
- SEPTIN9 (septin 9)
- SPATA7 (spermatogenesis associated 7)
- PIGN (phosphatidylinositol glycan anchor biosynthesis class N)
- BEGAIN (brain enriched guanylate kinase associated)
- ADO (2-aminoethanethiol dioxygenase)
- UBE3B (ubiquitin protein ligase E3B)
- ANAPC10 (anaphase promoting complex subunit 10)
- PHF6 (PHD finger protein 6)
- TMEM125 (transmembrane protein 125)
- SRRD (SRR1 domain containing)
- TSNAX (translin associated factor X)
- KIF18B (kinesin family member 18B)
- GCNT7 (glucosaminyl (N-acetyl) transferase family member 7)
- C16orf54 (chromosome 16 open reading frame 54)
- C1QTNF12 (C1q and TNF related 12)
- DIABLO (diablo IAP-binding mitochondrial protein)
- DEPDC1 (DEP domain containing 1)
- CTH (cystathionine gamma-lyase)
- BTN3A3 (butyrophilin subfamily 3 member A3)
- ACVR1B (activin A receptor type 1B)
- NANOS1 (nanos C2HC-type zinc finger 1)
- C1QTNF6 (C1q and TNF related 6)
- C9orf85 (chromosome 9 open reading frame 85)
- RNF128 (ring finger protein 128)
- PHETA1 (PH domain containing endocytic trafficking adaptor 1)
- SNX13 (sorting nexin 13)
- FZD3 (frizzled class receptor 3)
- NBPF20 (NBPF member 20)
- H3-3B (H3.3 histone B)
- TRAPPC8 (trafficking protein particle complex subunit 8)
- FOXP1 (forkhead box P1)
- GNA11 (G protein subunit alpha 11)
- MBLAC1 (metallo-beta-lactamase domain containing 1)
- SRP54 (signal recognition particle 54)
- GREM2 (gremlin 2, DAN family BMP antagonist)
- KLK1 (kallikrein 1)
- LOC124902694 (uncharacterized LOC124902694)
- SLC25A12 (solute carrier family 25 member 12)
- SERPINI2 (serpin family I member 2)
- LBP (lipopolysaccharide binding protein)
- POU3F4 (POU class 3 homeobox 4)
- COG2 (component of oligomeric golgi complex 2)
- NAV3 (neuron navigator 3)
- ZNF107 (zinc finger protein 107)
- ZNF347 (zinc finger protein 347)
- ELF1 (E74 like ETS transcription factor 1)
- HS3ST3A1 (heparan sulfate-glucosamine 3-sulfotransferase 3A1)
- CDC37 (cell division cycle 37, HSP90 cochaperone)
- CILP2 (cartilage intermediate layer protein 2)
- PHC3 (polyhomeotic homolog 3)
- ZMIZ1 (zinc finger MIZ-type containing 1)
- RAB35 (RAB35, member RAS oncogene family)
- TNKS (tankyrase)
- ZNF33A (zinc finger protein 33A)
- HSDL2 (hydroxysteroid dehydrogenase like 2)
- DNAJC8 (DnaJ heat shock protein family (Hsp40) member C8)
- URB2 (URB2 ribosome biogenesis homolog)
- DTNB (dystrobrevin beta)
- CNOT6 (CCR4-NOT transcription complex subunit 6)
- H3C2 (H3 clustered histone 2)
- POC1A (POC1 centriolar protein A)
- CCNQ (cyclin Q)
- WWC3 (WWC family member 3)
- TMCO4 (transmembrane and coiled-coil domains 4)
- RAD54B (RAD54 homolog B)
- LITAF (lipopolysaccharide induced TNF factor)
- FEM1C (fem-1 homolog C)
- AP2B1 (adaptor related protein complex 2 subunit beta 1)
- OSGIN2 (oxidative stress induced growth inhibitor family member 2)
- SH2D4A (SH2 domain containing 4A)
- UTP11 (UTP11 small subunit processome component)
- ATP5MC2 (ATP synthase membrane subunit c locus 2)
- CTBP2 (C-terminal binding protein 2)
- IRF2BP1 (interferon regulatory factor 2 binding protein 1)
- RASSF3 (Ras association domain family member 3)
- IGF2BP2 (insulin like growth factor 2 mRNA binding protein 2)
- FMC1 (formation of mitochondrial complex V assembly factor 1)
- RFX4 (regulatory factor X4)
- GPAM (glycerol-3-phosphate acyltransferase, mitochondrial)

Gene set: SPRED1
sprouty-related, EVH1 domain containing 1. The protein encoded by this gene is a member of the Sprouty family of proteins and is phosphorylated by tyrosine kinase in response to several growth factors. The encoded protein can act as a homodimer or as a heterodimer with SPRED2 to regulate activation of the MAP kinase cascade. Defects in this gene are a cause of neurofibromatosis type 1-like syndrome (NFLS). [provided by RefSeq, Jul 2008] (NCBI Entrez Gene Database, 161742)
